Perturbed factor: Dnmt3a (DataSet_11_337)
Species: Mus musculus
Database: KnockTF
Method: differential expression after knockdown or knockout of a transcription factor or cofactor; direction is not given

Most changed genes, in the source's order (200):
Ddx4, Ly86, Cacna1i, Il20ra, Aqp8, Gria2, 4933417O13Rik, Nmrk2, Zfp474, Gm11437, H2-T5, Tmem200c, Pax3, Clec4a2, Cacna1f, Gata1, Slc10a5, Ciroz, Mmp8, Nlrp3, Krt27, Fbp2, Slc10a4, Crybb1, Fgl1,
Erv3, Ptk6, Prss43, Sec14l5, Ccr1, Vmn2r3, 1700030M09Rik, Nr2e1, Chga, Slc15a2, Cckbr, Epgn, Cimap1d, Gja8, Nanp, Gm9961, Ms4a4b, Serpinb2, Luzp2, Rnf183, Tldc2, Mir673, Nlrp12, Htr5b, Nppb,
Slc1a7, Mir1945, Ankrd45, Gm13315, Zfp804b, Ppfia2, Oas1h, Fam107a, Cyp21a1, Sectm1a, Gng13, Avpr1b, Nek11, Tdrd6, Smco1, Mir199a-1, Myadml2, Tmem130, Icos, Ms4a10, Slc34a2, Gjb2, Mir3092, Gm11992, Mir674,
Usp44, Prap1, Rimbp2, Prss37, Atp2b2, F10, Treh, Cripto, Ly6g6f, Nlrp2, Kcnh8, Muc5ac, Glra3, Cuzd1, Btnl9, Sox3, Shisa7, Tssk5, Psg16, Mcidas, 4933406I18Rik, Mir3473d, A230020J21Rik, Gm8883, Sypl2,
Lyve1, Tmem171, Mrc1, Tnmd, Ccl12, Ms4a6d, Spink2, Cxcl11, Dock2, Gcgr, Alx3, Vip, Arr3, 2310040G24Rik, Dnmt3a, Ncf4, Atp12a, Oas3, Tnfsf18, Clec2g, Coxfa4l2, Laptm5, Agtr2, Siglec1, Slc26a7,
Zswim5, Pirt, Pde1c, Haao, Slc13a2, Itih3, Cd5l, Aspa, Tac4, Gucy1b2, Adamdec1, Hoxc10, Gpihbp1, Cdc50c, Pgc, Lao1, Hsd17b6, Lmx1a, Lrrc26, Sohlh2, Ccdc121, Cwh43, Cxcl3, Clec12b, Dscaml1,
Pus3, Chrna3, Cyp1a1, Impg1, Fshr, Caps2, Slamf7, Tspan10, Nme8, Prdm14, Frmpd3, Adam30, Nkx2-6, P2ry4, Gpr158, Slfnl1, Slc36a3, Akap4, 6030498E09Rik, Scn3a, Kng2, Ces1e, Mirlet7g, Mir296, Mir329,
Acnat1, Snord70, Mir466i, Gm5643, 0610040F04Rik, Gm17455, Smlr1, 4933436E23Rik, Csrp3, Lrrc4c, Anxa8, D7Ertd443e, Derl3, Fetub, Mpeg1, Slc6a11, Slco2b1, Scn4b, Gm9159, Acta1, Igfbpl1, Lhfpl4, Lypd8, Spint4, Smc1b
